Tel-Aml1 Blasts Retrieved Nervous GSE135114 1
Homo sapiens, Enrichr library RNAseq Automatic GEO Signatures Human

Study: GSE135114
Set type: genes differentially expressed between conditions of a GEO RNA-seq study

Up-regulated or higher (250):
ABCA1, ABCG1, AC002310.11, AC244489.1, AC255361.1, ACSL3, ADGRE5, ADGRG1, ADGRL3, ADM, ADPRHL1, AK4, ALDOC, ANGPTL4, ANKRD37, ANKRD50, ANO1, ARHGAP24, ARHGAP29, ATP6V0A4, BAZ2B, BCHE, BHLHE40, BIRC7, BMF,
BMPR1B, BNIP3, BNIP3L, BTG2, C1RL, CALN1, CCN3, CCND2, CD46, CD9, CEACAM1, CH17-38B12.4, CHST11, CHST15, CHST2, COL1A1, COL1A2, COL3A1, COL5A1, COL6A2, CP, CREB3L2, CREBRF, CREG1, CSF3R,
CSRNP1, CXCL12, CYP51A1, CYTL1, DAB2, DDIT3, DDIT4, DDR1, DEPP1, DHCR7, DOCK9, DRAM1, EFNA1, EFR3A, EGLN1, EIF2AK3, ELFN2, ELK3, ENG, EPN2, ERICH3, ERVFRD-1, ETS1, EVI2A, FADS1,
FADS2, FBLN1, FBXW7, FCMR, FDFT1, FGF16, FIBIN, FLT1, GAB1, GAB2, GABRQ, GBE1, GBP4, GIMAP2, GIMAP4, GIMAP6, GNG7, GNPTAB, GPATCH2L, GZMA, H1-0, HBP1, HCG22, HK2, HMGCR,
HMGCS1, HRK, HSPA1A, HSPA1B, HSPA6, HSPG2, IGFBP2, IGFBP5, INSIG1, IRF2BP2, IRF7, IRX1, ITGA6, JAKMIP2, KCNA5, KDM3A, KDM4B, KDM5B, KDM6B, KLHL24, KPTN, LARGE2, LDLR, LGR6, LITAF,
LPAR6, LRIG1, LRRC32, LRRC3B, LRRC4B, LRRC8C, MACROD2, MCTP2, MDGA2, MMP10, MMP3, MOXD1, MRC1, MSMO1, MSR1, MYLIP, MYO5C, NAV1, NCF2, NOTCH1, NR1D2, NR2F2, NRN1, NRP1, OLIG3,
ORAI3, OTUD1, P2RY14, P4HA1, P4HA2, PAM, PCDH12, PCDHGB2, PCMTD1, PCP4, PDE4B, PECAM1, PELI2, PFKFB3, PFKFB4, PLCH1, PLEK, PLXNA1, PNRC1, POFUT4, PPFIBP2, PPP1R15A, PPP1R3G, PRDM1, PREX1,
PRKCH, PSD3, PTN, PXDN, RASSF10, RELT, RETREG1, RGMB, RGS16, RHOB, RHOF, RNF217, RP1, RP11-640N20.6, SAMTOR, SATB1, SC5D, SCARA3, SCARB2, SCARF1, SCD, SDAD1P1, SECISBP2L, SEMA6A, SERINC5,
SESN2, SFRP4, SGK1, SH3TC1, SIX2, SLC2A3, SLC7A5, SLC8A3, SLITRK1, SMOC1, SPTA1, SQLE, SREBF1, SREBF2, ST3GAL6, STARD4, STAT5A, STK32B, TARBP1, TCF4, TENM4, THEMIS2, TM4SF1, TMEFF2, TNFRSF10D,
TNFRSF25, TNFSF10, TP53INP1, TPO, TRAT1, TRGC2, TRGV9, TRIM24, TRIM5, TSPAN7, TSPAN9, TUSC3, UBE2QL1, UMODL1, VASN, VEGFA, VGLL4, WDFY3, WT1, YPEL2, YPEL3, ZBTB21, ZBTB6, ZFP36L2, ZNF423

Down-regulated or lower (250):
EEF1A1P27, ANKRD33B, CA1, RP11-307I14.2, RP11-313E4.1, CTSE, NACA4P, RPS17P2, PLBD1, BX842568.2, APLP2, SMYD1, DPP6, POTEJ, TRAC, FAM53B, CLVS1, RP11-229A12.2, ANGPTL2, MFSD2A, RP11-166J22.1, RPL4P4, HGH1, AC016739.2, S100A10,
RPL7P5, RTN4IP1, TUBB4BP7, RPL10P1, PYCR3, MTND2P28, PA2G4P2, RP11-728K20.1, RPL36AP6, TERT, RPS16P9, SLX9, AC108039.1, RP11-490K7.1, RRM2P3, AF131215.1, RPSAP53, MT-ND2, PNPT1P1, ACTBL2, HOXA7, ACTG1P21, RPL19P14, RPS15AP25, ETFB,
CLEC2D, TRIM10, SLC25A5P8, RP5-837J1.1, DNAJC19P9, HLA-DRB8, CDKN2D, RP11-75L1.2, EEF1A1P10, HK3, RPS19P1, SPTB, AC092569.2, PAQR9, PDGFA, RP11-829H16.2, EEF1A1P15, RP11-369G6.2, PIGW, EEF1DP3, AC139143.2, RP11-417L14.1, RPL17P20, PADI3, RPS4XP6,
DMTN, RP11-451J24.1, RP11-543E8.2, AC104076.2, ANXA1, TUBB2A, SLC29A1, NDUFAF8, RPS3AP22, ADD2, RP11-759L5.2, NACA3P, RP4-570O12.2, MCUB, APCDD1, HNRNPA3P15, PTPN6, RPSAP31, CTC-398G3.2, AC006539.2, PRR13P4, TTLL12, RP11-28P17.3, ABCB4, MT1X,
RPL29P24, TUBA4A, AC006445.6, CPEB4, MYL6P2, CTC-448F2.3, TAFA1, RP11-7D5.2, RP11-305L7.5, RPL5P8, CLIC1P1, RPLP0P6, ACE, EXOSC4, RPS23P7, NPM1P8, TRAP1, RPS4XP10, AC113404.1, ETV4, DPP4, HNRNPCP10, RBBP4P2, RP11-109P14.8, RP11-347C18.1,
CPT1A, RP11-343B5.1, ENDOD1, RPL5P29, NPM1P30, BLK, RPS15AP9, AC009413.2, RP11-85G20.2, HNRNPA1P43, RP5-1158E12.2, RPL18P13, PTMAP2, RP11-389O22.4, HMGN2P40, EEF1A1P17, CD84, BTF3P7, CTB-85P21.1, AC068137.13, ATP5MC2P1, RP3-406A7.1, RP11-538P18.1, KEL, HBB,
AFF2, RPS8P3, ATP1A3, RPL4P3, ACTR3P3, UBBP4, HBG2, RP5-877J2.1, LDLRAP1, HSPA1L, LA16C-3G11.7, MT2A, PRELID1, SLC26A7, POLR3B, ODC1, RP11-296A18.5, RP11-697N18.1, RP11-388B24.4, PPIAP22, TRDV2, PITPNC1, AC099535.4, TNNI3K, RP3-486I3.4,
BRI3BP, MYL9, RPS7P6, RPL10L, SLC25A39, HNRNPA3P2, RP11-204K16.1, IFRD2, RPSAP11, FEN1P1, ALAS2, CTD-2061E19.1, ANP32BP3, ANP32BP1, RP11-958J22.2, NAA10, NTSR1, AQP1, RCC2P4, RP11-440K22.1, RP11-481K9.4, FCRLA, NPM1P49, RP6-29D12.3, GAMT,
RERGL, SNCA, HINT1P2, SNRPCP8, IGLV3-27, RPSAP28, RANP3, RPS4XP21, ACTBP2, EIF6, RP1-146I3.1, PABPC3, ALDH4A1, BTF3P9, CYCSP1, RP4-803A2.1, FGR, IGLV3-19, RP11-512F24.1, RP11-615I2.3, ANAPC15, LTF, NPM1P43, SYNGR2, HMGA2,
RP11-356M20.1, RPL3P2, NBEAL1, PFN1P11, TCL1B, RPL7P11, TOMM40, ACOT7, STRA13, RP11-215P8.1, SLC4A1, PFN1P10, RPS4XP17, SNRPGP8, RPL24P4, GPX1P1, NXPE4, RP4-655L22.4, HMGA1P6, EEF1B2P2, IKZF3, RMND5B, FGFR1, PDZK1IP1, RP11-51O6.1
